Organism: Homo sapiens
Source: Harmonizome dataset LINCS L1000 CMAP Signatures of Differentially Expressed Genes for Small Molecules
Set type: small molecule perturbation
Association: gene-small molecule associations by differential expression of gene following small molecule perturbation
Measurement: gene expression by L1000 assay

Increased expression (104):
- FHL1 (four and a half LIM domains 1)
- DPYSL3 (dihydropyrimidinase like 3)
- ID1 (inhibitor of DNA binding 1)
- CEP57 (centrosomal protein 57)
- GNAI1 (G protein subunit alpha i1)
- BNIP3 (BCL2 interacting protein 3)
- MT1X (metallothionein 1X)
- MT1G (metallothionein 1G)
- AQP3 (aquaporin 3 (Gill blood group))
- MT1F (metallothionein 1F)
- IL6 (interleukin 6)
- DDIT4 (DNA damage inducible transcript 4)
- HBB (hemoglobin subunit beta)
- TP63 (tumor protein p63)
- TACSTD2 (tumor associated calcium signal transducer 2)
- ADM (adrenomedullin)
- HK2 (hexokinase 2)
- FMOD (fibromodulin)
- 1060P11.3
- PLOD2 (procollagen-lysine,2-oxoglutarate 5-dioxygenase 2)
- CFD (complement factor D)
- BCL11A (BCL11 transcription factor A)
- NAMPT (nicotinamide phosphoribosyltransferase)
- TXNRD1 (thioredoxin reductase 1)
- HILPDA (hypoxia inducible lipid droplet associated)
- MXI1 (MAX interactor 1, dimerization protein)
- CCL2 (C-C motif chemokine ligand 2)
- ZFP36 (ZFP36 zinc finger CCCH-type)
- UCHL1 (ubiquitin C-terminal hydrolase L1)
- DNAJB9 (DnaJ heat shock protein family (Hsp40) member B9)
- ABCC1 (ATP binding cassette subfamily C member 1 (ABCC1 blood group))
- ENO2 (enolase 2)
- CLDND1 (claudin domain containing 1)
- KRT6A (keratin 6A)
- SFRP1 (secreted frizzled related protein 1)
- PGK1 (phosphoglycerate kinase 1)
- PTX3 (pentraxin 3)
- EFEMP1 (EGF-like fibulin extracellular matrix protein 1)
- CD55 (CD55 molecule (Cromer blood group))
- KDM3A (lysine demethylase 3A)
- CD163 (CD163 molecule)
- AKR1C1 (aldo-keto reductase family 1 member C1)
- HMOX1 (heme oxygenase 1)
- PDGFRA (platelet derived growth factor receptor alpha)
- GBE1 (1,4-alpha-glucan branching enzyme 1)
- AHNAK (AHNAK nucleoprotein)
- COXFA4L2 (cytochrome c oxidase hypoxia associated subunit FA4L2)
- FGFR2 (fibroblast growth factor receptor 2)
- GUSBP3 (GUSB pseudogene 3)
- STC1 (stanniocalcin 1)
- SLC7A11 (solute carrier family 7 member 11)
- CALML3 (calmodulin like 3)
- ETS2 (ETS proto-oncogene 2, transcription factor)
- KRT5 (keratin 5)
- RBPJ (recombination signal binding protein for immunoglobulin kappa J region)
- BHLHE40 (basic helix-loop-helix family member e40)
- MAP1B (microtubule associated protein 1B)
- P4HA1 (prolyl 4-hydroxylase subunit alpha 1)
- SERPINE1 (serpin family E member 1)
- KLF4 (KLF transcription factor 4)
- RNMT (RNA guanine-7 methyltransferase)
- TMEM45A (transmembrane protein 45A)
- SLC6A8 (solute carrier family 6 member 8)
- ENO1 (enolase 1)
- JUN (Jun proto-oncogene, AP-1 transcription factor subunit)
- FRY (FRY microtubule binding protein)
- LPAR1 (lysophosphatidic acid receptor 1)
- AKR1B10 (aldo-keto reductase family 1 member B10)
- GLRX (glutaredoxin)
- CXCL8 (C-X-C motif chemokine ligand 8)
- PTPRK (protein tyrosine phosphatase receptor type K)
- KLF10 (KLF transcription factor 10)
- HSPA6 (heat shock protein family A (Hsp70) member 6)
- ZNF652 (zinc finger protein 652)
- NDRG1 (N-myc downstream regulated 1)
- IL7R (interleukin 7 receptor)
- TCF4 (transcription factor 4)
- MT1M (metallothionein 1M)
- VEGFA (vascular endothelial growth factor A)
- SLC30A1 (solute carrier family 30 member 1)
- SLC2A3 (solute carrier family 2 member 3)
- SPRR1A (small proline rich protein 1A)
- MAFF (MAF bZIP transcription factor F)
- EGLN3 (egl-9 family hypoxia inducible factor 3)
- P4HA2 (prolyl 4-hydroxylase subunit alpha 2)
- FOSL1 (FOS like 1, AP-1 transcription factor subunit)
- GREM1 (gremlin 1, DAN family BMP antagonist)
- BTG1 (BTG anti-proliferation factor 1)
- MT1E (metallothionein 1E)
- GRB10 (growth factor receptor bound protein 10)
- COL6A1 (collagen type VI alpha 1 chain)
- UGP2 (UDP-glucose pyrophosphorylase 2)
- S100A2 (S100 calcium binding protein A2)
- BNIP3L (BCL2 interacting protein 3 like)
- PMAIP1 (phorbol-12-myristate-13-acetate-induced protein 1)
- SCNN1A (sodium channel epithelial 1 subunit alpha)
- CHIC2 (cysteine rich hydrophobic domain 2)
- S100A8 (S100 calcium binding protein A8)
- FHL2 (four and a half LIM domains 2)
- KRT6B (keratin 6B)
- TMSB15A (thymosin beta 15A)
- ATF3 (activating transcription factor 3)
- SFN (stratifin)
- LOX (lysyl oxidase)

Decreased expression (20):
- AHCY (adenosylhomocysteinase)
- CCNF (cyclin F)
- CDC20 (cell division cycle 20)
- COBLL1 (cordon-bleu WH2 repeat protein like 1)
- CPD (carboxypeptidase D)
- CXCL1 (C-X-C motif chemokine ligand 1)
- CYP1B1 (cytochrome P450 family 1 subfamily B member 1)
- GABBR2 (gamma-aminobutyric acid type B receptor subunit 2)
- GALNT11 (polypeptide N-acetylgalactosaminyltransferase 11)
- GDPD5 (glycerophosphodiester phosphodiesterase domain containing 5)
- HOXC6 (homeobox C6)
- IFIT1 (interferon induced protein with tetratricopeptide repeats 1)
- IFRD2 (interferon related developmental regulator 2)
- IL17RB (interleukin 17 receptor B)
- KIF20A (kinesin family member 20A)
- PACSIN3 (protein kinase C and casein kinase substrate in neurons 3)
- PLAAT3 (phospholipase A and acyltransferase 3)
- PLK1 (polo like kinase 1)
- POSTN (periostin)
- QPRT (quinolinate phosphoribosyltransferase)

Gene list: BRD-K52321331_-666_HEPG2_6.0_h_10.0_um
